Set: CPC014 PC3 6H-b4313-10.0
Species: Homo sapiens
Database: Enrichr library LINCS L1000 Chem Pert
Set type: genes differentially expressed after treatment with a drug or compound
Resource: https://clue.io/

Up-regulated or higher (56):
- AAK1 (AP2 associated kinase 1)
- ABR (ABR activator of RhoGEF and GTPase)
- ACLY (ATP citrate lyase)
- AKAP13 (A-kinase anchoring protein 13)
- AKAP8L (A-kinase anchoring protein 8 like)
- AKAP9 (A-kinase anchoring protein 9)
- APOE (apolipoprotein E)
- ARHGEF6 (Rac/Cdc42 guanine nucleotide exchange factor 6)
- ARL6IP1 (ARL6 interacting reticulophagy regulator 1)
- ATP6V0A1 (ATPase H+ transporting V0 subunit a1)
- C1QA (complement C1q A chain)
- CALCRL (calcitonin receptor like receptor)
- CCKBR (cholecystokinin B receptor)
- CCND2 (cyclin D2)
- CDHR1 (cadherin related family member 1)
- CNGB3 (cyclic nucleotide gated channel subunit beta 3)
- CRY2 (cryptochrome circadian regulator 2)
- DICER1 (dicer 1, ribonuclease III)
- DNAH9 (dynein axonemal heavy chain 9)
- ECD (ecdysoneless cell cycle regulator)
- EDEM1 (ER degradation enhancing alpha-mannosidase like protein 1)
- FN1 (fibronectin 1)
- FOSL2 (FOS like 2, AP-1 transcription factor subunit)
- HADHA (hydroxyacyl-CoA dehydrogenase trifunctional multienzyme complex subunit alpha)
- HOMER2 (homer scaffold protein 2)
- HSP90B1 (heat shock protein 90 beta family member 1)
- HSPH1 (heat shock protein family H (Hsp110) member 1)
- HUS1 (HUS1 checkpoint clamp component)
- IGFBP1 (insulin like growth factor binding protein 1)
- ITGA10 (integrin subunit alpha 10)
- LAP3 (leucine aminopeptidase 3)
- MAP2K2 (mitogen-activated protein kinase kinase 2)
- MAPKBP1 (mitogen-activated protein kinase binding protein 1)
- MEIS3P1 (Meis homeobox 3 pseudogene 1)
- MELK (maternal embryonic leucine zipper kinase)
- MMP1 (matrix metallopeptidase 1)
- MNAT1 (MNAT1 component of CDK activating kinase)
- MSX1 (msh homeobox 1)
- MTMR7 (myotubularin related protein 7)
- NBR1 (NBR1 autophagy cargo receptor)
- NCR3 (natural cytotoxicity triggering receptor 3)
- NOTCH1 (notch receptor 1)
- NPEPL1 (aminopeptidase like 1)
- PAGR1 (PAXIP1 associated glutamate rich protein 1)
- PTK2B (protein tyrosine kinase 2 beta)
- PTMA (prothymosin alpha)
- PTPRC (protein tyrosine phosphatase receptor type C)
- RFPL2 (ret finger protein like 2)
- RFX1 (regulatory factor X1)
- RITA1 (RBPJ interacting and tubulin associated 1)
- RPA1 (replication protein A1)
- STIMATE (STIM activating enhancer)
- TAF1A (TATA-box binding protein associated factor, RNA polymerase I subunit A)
- UBQLN2 (ubiquilin 2)
- ZNF329 (zinc finger protein 329)
- ZNF586 (zinc finger protein 586)

Down-regulated or lower (21):
- AHNAK (AHNAK nucleoprotein)
- ARID5B (AT-rich interaction domain 5B)
- ASAP3 (ArfGAP with SH3 domain, ankyrin repeat and PH domain 3)
- ATXN7L1 (ataxin 7 like 1)
- BBS4 (Bardet-Biedl syndrome 4)
- BLOC1S1 (biogenesis of lysosomal organelles complex 1 subunit 1)
- CARMIL1 (capping protein regulator and myosin 1 linker 1)
- CCDC33 (coiled-coil domain containing 33)
- CCDC40 (coiled-coil domain 40 molecular ruler complex subunit)
- CHD3 (chromodomain helicase DNA binding protein 3)
- CLDN7 (claudin 7)
- DAXX (death domain associated protein)
- EHD1 (EH domain containing 1)
- ETF1 (eukaryotic translation termination factor 1)
- FOXG1 (forkhead box G1)
- HESX1 (HESX homeobox 1)
- IARS2 (isoleucyl-tRNA synthetase 2, mitochondrial)
- KIF14 (kinesin family member 14)
- LINC01565 (long independently transcribed non-coding RNA 1565)
- LSR (lipolysis stimulated lipoprotein receptor)
- MAPKAPK2 (MAPK activated protein kinase 2)
